# CPC006 DV90 6H-l-sulforophane-10.0

Organism: Homo sapiens
Source: Enrichr library LINCS L1000 Chem Pert
Set type: genes differentially expressed after treatment with a drug or compound
Resource: https://clue.io/

Up-regulated or higher (74):
ACBD3, AHCYL2, ALOX5AP, AP3S2, BMP7, CA12, CACNA1B, CAPN10, CCDC59, CCND1, CD40, CENPC, CEP72, CETN1, CHM, COL11A2, DDX4, DICER1, DYNC1LI1, ECH1, EDNRB, ERGIC3, FKBP14, HBB, HLTF,
HNRNPA3, HSP90B1, HSPH1, HTR5A, ICA1, ID4, IDH3A, IL22RA1, IQCH, ITIH4, JUN, KAT6B, LILRB3, LMO4, LYRM1, MARS1, MELK, NOX1, NPHS1, NPHS2, NPRL3, NREP, NRIP2, P2RY14, P2RY2,
PDE3B, PHGDH, POLDIP3, PPFIBP2, PPIA, PPIB, PPID, PTK2B, PTPN13, PTPN22, RBCK1, RENBP, SH3BP5, SIRT3, SLC1A4, SOS2, SYNGR3, TBC1D1, TCF12, TCP10L3, TRPV6, VAMP1, XPNPEP1, ZFAND5

Down-regulated or lower (100):
P4HA2 ITGB3 CALY BAZ1B CLCNKB RNASEH2A CDC42BPA GABRA4 BZW1 FUT6 AKR1C1 BEX4 SIKE1 DDX60 ZSWIM1 ZXDC BBS9 ANGPT2 EPS8 RARB ALX3 CASP10 AFF1 ALDOB NR2F6
CENPS CMKLR1 GYPA FOXG1 PMP22 GATA3 LDHC CERS4 NHLRC2 ZSCAN2 CD164 CPA2 NRG1 TSPAN3 DR1 JADE2 ST3GAL6 IKBKE ASMT FERMT2 SGF29 PTPRC CDK10 TWF2 IL1R1
NPBWR2 PLXNA1 NUBP2 CD3E KAZN CEP57 ERVMER34-1 ZSCAN18 AICDA ITGB4 SSTR3 PMPCA ATXN7L1 DNAJC4 ADCK2 CLN3 FEZ2 MMP1 GPAA1 YWHAE EHD1 DOCK6 BMP15 ZWILCH CHRNG
DSC3 FOXA2 NR2E3 SKIC2 GNA11 ESS2 SLC22A1 ALDH6A1 BTC BCL11A ATP2C1 BABAM2 EPRS1 DOCK9 ZWINT ZXDB SLC38A6 PNLIPRP2 PTMA ACTB NR4A2 CENPN ZSCAN5A GRK4 TIPARP
